# LJP006 MDAMB231 3H-ZSTK-474-10

Organism: Homo sapiens
Source: Enrichr library LINCS L1000 Chem Pert
Set type: genes differentially expressed after treatment with a drug or compound
Resource: https://clue.io/

Up-regulated or higher (39):
ADAM10, ARID5B, BCL6, CCL18, CCL20, CDKN1B, CEMIP, CLDN10, CSF2RB, CXCL13, CXCL5, DDIT4, DEPP1, DUSP4, FXYD2, GPX4, HERPUD1, HLA-DQA1, HLA-DRA, KAT6B, LACTB2, MEF2C, NAMPT, NFIL3, NFKBIA,
NNMT, PLLP, RAB21, RAB31, RAPGEF5, RPS6KA2, SLC7A11, SNX10, SPON1, TNFSF10, TSC22D1, TSC22D3, TSPAN8, VCAM1

Down-regulated or lower (30):
CD44, RRS1, MAP7, ELANE, DDX17, ATP2A3, CD36, HOXC10, MXRA7, SFRP4, ENC1, JUN, THBS4, TGFB1, SCG5, JMJD6, FOSL1, SDC1, AEBP1, ACTN1, CCND2, UAP1, ALDH1A3, CHD7, F3,
MALL, ADRB2, PALLD, PCDH9, SFRP1
